Organism: Homo sapiens
Source: Enrichr library LINCS L1000 Chem Pert
Set type: genes differentially expressed after treatment with a drug or compound
Resource: https://clue.io/

Up-regulated or higher (29):
ABCC3, ACSF2, ADAT1, ALDH3B1, ASRGL1, ATRX, AURKA, CALY, CDKN1A, CMAS, CRH, DECR2, DHRS12, DHX9, DUSP3, DUSP7, ETAA1, FLJ42627, GGTLC1, GPER1, IFT122, KCNK5, KIAA0753, KLK8, NFIB,
NOTCH1, NR3C1, P4HTM, PIK3R3

Down-regulated or lower (29):
- AAGAB (alpha and gamma adaptin binding protein)
- ACO2 (aconitase 2)
- BCL7A (BAF chromatin remodeling complex subunit BCL7A)
- BSPRY (B-box and SPRY domain containing)
- CACNA1I (calcium voltage-gated channel subunit alpha1 I)
- CALCB (calcitonin related polypeptide beta)
- CCDC181 (coiled-coil domain containing 181)
- CD7 (CD7 molecule)
- CFLAR (CASP8 and FADD like apoptosis regulator)
- CHD7 (chromodomain helicase DNA binding protein 7)
- CSGALNACT2 (chondroitin sulfate N-acetylgalactosaminyltransferase 2)
- CXCR1 (C-X-C motif chemokine receptor 1)
- ERBIN (erbb2 interacting protein)
- EXO5 (exonuclease 5)
- GJB3 (gap junction protein beta 3)
- HUNK (hormonally up-regulated Neu-associated kinase)
- HUS1 (HUS1 checkpoint clamp component)
- ID4 (inhibitor of DNA binding 4)
- KDR (kinase insert domain receptor)
- KXD1 (KxDL motif containing 1)
- MTCL1 (microtubule crosslinking factor 1)
- NOX4 (NADPH oxidase 4)
- NPAS2 (neuronal PAS domain protein 2)
- RFC2 (replication factor C subunit 2)
- SGF29 (SAGA complex associated factor 29)
- SLC19A4P (solute carrier family 19 member 4, pseudogene)
- UBE3C (ubiquitin protein ligase E3C)
- VIPAS39 (VPS33B interacting protein, apical-basolateral polarity regulator, spe-39 homolog)
- ZNF148 (zinc finger protein 148)

Set: CPC006 HA1E 6H-tipifarnib-p2-10.0
